Organism: Homo sapiens
Source: Enrichr library LINCS L1000 Chem Pert
Set type: genes differentially expressed after treatment with a drug or compound
Resource: https://clue.io/

Up-regulated or higher (83):
- ADCY2 (adenylate cyclase 2)
- AOC2 (amine oxidase copper containing 2)
- AP2S1 (adaptor related protein complex 2 subunit sigma 1)
- APPBP2 (amyloid beta precursor protein binding protein 2)
- APRT (adenine phosphoribosyltransferase)
- AQP4 (aquaporin 4)
- ARF6 (ARF GTPase 6)
- ASAH1 (N-acylsphingosine amidohydrolase 1)
- ATN1 (atrophin 1)
- ATP8A1 (ATPase phospholipid transporting 8A1)
- ATXN10 (ataxin 10)
- B9D2 (B9 domain containing 2)
- BCKDK (branched chain keto acid dehydrogenase kinase)
- BCL10 (BCL10 immune signaling adaptor)
- BNIP3L (BCL2 interacting protein 3 like)
- BTF3P11 (basic transcription factor 3 pseudogene 11)
- BTN3A2 (butyrophilin subfamily 3 member A2)
- CAPN1 (calpain 1)
- CASP10 (caspase 10)
- CBX4 (chromobox 4)
- CCL25 (C-C motif chemokine ligand 25)
- CCND2 (cyclin D2)
- CCNH (cyclin H)
- CHST2 (carbohydrate sulfotransferase 2)
- COLQ (collagen like tail subunit of asymmetric acetylcholinesterase)
- COPS7A (COP9 signalosome subunit 7A)
- CSHL1 (chorionic somatomammotropin hormone like 1)
- CTBP2 (C-terminal binding protein 2)
- CTSL (cathepsin L)
- DBH (dopamine beta-hydroxylase)
- DCTN1 (dynactin subunit 1)
- DPY19L1 (dpy-19 like C-mannosyltransferase 1)
- DUS1L (dihydrouridine synthase 1 like)
- DYRK2 (dual specificity tyrosine phosphorylation regulated kinase 2)
- EAPP (E2F associated phosphoprotein)
- EGOT (eosinophil granule ontogeny transcript)
- EHD2 (EH domain containing 2)
- EI24 (EI24 autophagy associated transmembrane protein)
- EIF3M (eukaryotic translation initiation factor 3 subunit M)
- ENTREP3 (endosomal transmembrane epsin interactor 3)
- EPHA3 (EPH receptor A3)
- EPOR (erythropoietin receptor)
- GABRG2 (gamma-aminobutyric acid type A receptor subunit gamma2)
- GADD45A (growth arrest and DNA damage inducible alpha)
- GPER1 (G protein-coupled estrogen receptor 1)
- GREM2 (gremlin 2, DAN family BMP antagonist)
- GTPBP1 (GTP binding protein 1)
- GYS1 (glycogen synthase 1)
- H2BC4 (H2B clustered histone 4)
- HACD3 (3-hydroxyacyl-CoA dehydratase 3)
- HIGD1A (HIG1 hypoxia inducible domain family member 1A)
- HOMER3 (homer scaffold protein 3)
- HSD17B11 (hydroxysteroid 17-beta dehydrogenase 11)
- HSPA13 (heat shock protein family A (Hsp70) member 13)
- IL22RA1 (interleukin 22 receptor subunit alpha 1)
- JUN (Jun proto-oncogene, AP-1 transcription factor subunit)
- KCNQ1 (potassium voltage-gated channel subfamily Q member 1)
- LAGE3 (L antigen family member 3)
- LAMA2 (laminin subunit alpha 2)
- MAP2K6 (mitogen-activated protein kinase kinase 6)
- MNAT1 (MNAT1 component of CDK activating kinase)
- MPC2 (mitochondrial pyruvate carrier 2)
- MVB12B (multivesicular body subunit 12B)
- NR1H2 (nuclear receptor subfamily 1 group H member 2)
- ODR4 (odr-4 GPCR localization factor homolog)
- P4HA2 (prolyl 4-hydroxylase subunit alpha 2)
- PAFAH1B3 (platelet activating factor acetylhydrolase 1b catalytic subunit 3)
- POU5F1P4 (POU class 5 homeobox 1 pseudogene 4)
- PPFIBP2 (PPFIB scaffold protein 2)
- PPIA (peptidylprolyl isomerase A)
- PRPSAP2 (phosphoribosyl pyrophosphate synthetase associated protein 2)
- PTBP2 (polypyrimidine tract binding protein 2)
- PTPN21 (protein tyrosine phosphatase non-receptor type 21)
- PWP1 (PWP1 homolog, endonuclein)
- REG1CP (regenerating family member 1 gamma, pseudogene)
- RHO (rhodopsin)
- RINT1 (RAD50 interactor 1)
- SPICE1 (spindle and centriole associated protein 1)
- SYK (spleen associated tyrosine kinase)
- TANC2 (tetratricopeptide repeat, ankyrin repeat and coiled-coil containing 2)
- TAOK2 (TAO kinase 2)
- WIPI1 (WD repeat domain, phosphoinositide interacting 1)
- ZNF10 (zinc finger protein 10)

Down-regulated or lower (43):
ACTL7A, ALDOB, ANXA11, AOX1, ATP5MJ, BLTP1, BPI, BTBD7, C14orf93, CACNA1A, CAPN10, CAV1, CCDC144A, CMPK1, CPNE3, CPOX, CPSF7, DAG1, DNPH1, EID1, FCMR, FKBP4, GAPDH, GINS2, GLB1L,
GNG12, H4C4, HSPH1, HTR2C, IDH3B, IDS, IFNA2, IL17RC, KRT31, LMX1B, MELK, MTERF3, NFIB, NRAS, PLXND1, PUS7L, RASA1, SLC35B1

Gene set: CPC020 A375 6H-BRD-K06750613-10.0
